# L-Thyroxine (sodium salt pentahydrate)_RKO

Organism: Homo sapiens
Source: Harmonizome dataset Tahoe Therapeutics Tahoe 100M Perturbation Atlas
Set type: drug perturbation
Association: gene-drug perturbation associations by differential expression of gene following drug perturbation
Measurement: gene expression by RNA-seq

L-Thyroxine (sodium salt pentahydrate) perturbation in RKO cell line (Tahoe Therapeutics)

Increased expression (100):
- ITGB1 (integrin subunit beta 1)
- HSP90B1 (heat shock protein 90 beta family member 1)
- RPS2 (ribosomal protein S2)
- ACTG1 (actin gamma 1)
- ZEB1 (zinc finger E-box binding homeobox 1)
- HSPA5 (heat shock protein family A (Hsp70) member 5)
- IGF2BP2 (insulin like growth factor 2 mRNA binding protein 2)
- GOLGA4 (golgin A4)
- UBR5 (ubiquitin protein ligase E3 component n-recognin 5)
- NPM1 (nucleophosmin 1)
- ERO1A (endoplasmic reticulum oxidoreductase 1 alpha)
- NUP58 (nucleoporin 58)
- CREB5 (cAMP responsive element binding protein 5)
- JMJD1C (jumonji domain containing 1C)
- PSME4 (proteasome activator subunit 4)
- HSPA9 (heat shock protein family A (Hsp70) member 9)
- MTDH (metadherin)
- ELL2 (elongation factor for RNA polymerase II 2)
- OGA (O-GlcNAcase)
- RASA2 (RAS p21 protein activator 2)
- ENTPD7 (ectonucleoside triphosphate diphosphohydrolase 7)
- ETS1 (ETS proto-oncogene 1, transcription factor)
- CAPRIN2 (caprin family member 2)
- MAPK8 (mitogen-activated protein kinase 8)
- RPL7 (ribosomal protein L7)
- KDM6A (lysine demethylase 6A)
- RB1CC1 (RB1 inducible coiled-coil 1)
- CLTC (clathrin heavy chain)
- TMF1 (TATA element modulatory factor 1)
- RPL3 (ribosomal protein L3)
- SEC24D (SEC24 homolog D, COPII component)
- WDR26 (WD repeat domain 26)
- CALU (calumenin)
- GOLT1B (golgi transport 1B)
- RNF19A (ring finger protein 19A, RBR E3 ubiquitin protein ligase)
- LAMB3 (laminin subunit beta 3)
- PRKRIP1 (PRKR interacting protein 1)
- PPP2R2A (protein phosphatase 2 regulatory subunit Balpha)
- CHIC2 (cysteine rich hydrophobic domain 2)
- TUT7 (terminal uridylyl transferase 7)
- KDM3A (lysine demethylase 3A)
- ARFGEF3 (ARFGEF family member 3)
- KTN1 (kinectin 1)
- RBM39 (RNA binding motif protein 39)
- TEX10 (testis expressed 10)
- TXNRD1 (thioredoxin reductase 1)
- KMT2C (lysine methyltransferase 2C)
- SET (SET nuclear proto-oncogene)
- HIVEP2 (HIVEP zinc finger 2)
- ZFAND3 (zinc finger AN1-type containing 3)
- BIRC2 (baculoviral IAP repeat containing 2)
- GARS1 (glycyl-tRNA synthetase 1)
- GFPT1 (glutamine--fructose-6-phosphate transaminase 1)
- RLF (RLF zinc finger)
- NFAT5 (nuclear factor of activated T cells 5)
- TRPC4AP (transient receptor potential cation channel subfamily C member 4 associated protein)
- EPRS1 (glutamyl-prolyl-tRNA synthetase 1)
- KMT2E (lysine methyltransferase 2E (inactive))
- TMEM156 (transmembrane protein 156)
- ANXA5 (annexin A5)
- NIPBL (NIPBL cohesin loading factor)
- FOXJ3 (forkhead box J3)
- SPAG9 (sperm associated antigen 9)
- KDM2A (lysine demethylase 2A)
- UBA6 (ubiquitin like modifier activating enzyme 6)
- TAF1D (TATA-box binding protein associated factor, RNA polymerase I subunit D)
- SUCO (SUN domain containing ossification factor)
- PPFIA1 (PPFI scaffold protein A1)
- PPP1R15A (protein phosphatase 1 regulatory subunit 15A)
- PGM3 (phosphoglucomutase 3)
- PHC3 (polyhomeotic homolog 3)
- TPD52 (tumor protein D52)
- GOLGA2 (golgin A2)
- CHD1 (chromodomain helicase DNA binding protein 1)
- PALM2AKAP2 (PALM2 and AKAP2 fusion)
- RABGEF1 (RAB guanine nucleotide exchange factor 1)
- MDM2 (MDM2 proto-oncogene)
- PAPOLA (poly(A) polymerase alpha)
- RUSC2 (RUN and SH3 domain containing 2)
- SNX9 (sorting nexin 9)
- TOMM34 (translocase of outer mitochondrial membrane 34)
- RAB2A (RAB2A, member RAS oncogene family)
- EPB41L2 (erythrocyte membrane protein band 4.1 like 2)
- NAA35 (N-alpha-acetyltransferase 35, NatC auxiliary subunit)
- NCKAP1 (NCK associated protein 1)
- NKTR (natural killer cell triggering receptor)
- DENR (density regulated re-initiation and release factor)
- ZNF160 (zinc finger protein 160)
- RPS18 (ribosomal protein S18)
- RNF24 (ring finger protein 24)
- WDFY2 (WD repeat and FYVE domain containing 2)
- KDM7A (lysine demethylase 7A)
- CTTNBP2NL (CTTNBP2 N-terminal like)
- PPFIBP1 (PPFIB scaffold protein 1)
- EIF3H (eukaryotic translation initiation factor 3 subunit H)
- CANX (calnexin)
- CDK17 (cyclin dependent kinase 17)
- ZFC3H1 (zinc finger C3H1-type containing)
- CSNK1A1 (casein kinase 1 alpha 1)
- EIF1 (eukaryotic translation initiation factor 1)

Decreased expression (100):
MT2A, SEMA3A, ZNF438, DLC1, HMGA2, RPL35A, FRMD6, BNC2, IFI16, TTR, IMMP2L, HSP90AA1, NABP1, MTAP, SLC38A2, TMSB10, ADAMTS6, FLNB, LPP, HNRNPA2B1, RAD51B, NAV2, AHNAK, FHIT, EIF4G3,
ASPH, DIAPH3, MMAB, ARHGAP22, EXOC4, RPLP1, ALCAM, PFN1, SAMD12, RBPJ, ZBTB20, SUPT3H, TM4SF1, KRR1, HSPD1, STAT1, DIAPH2, NAV3, DENND1A, MAPKAP1, SP100, CDK6, ANK2, PTMA, GALNT18,
ASAP1, SPIDR, PABPC1, PBX3, RPS19, GAPDH, RPS24, PGK1, RPS21, PTPRG, TCF12, RPL23, EFNB2, FOXP1, PHF14, TBC1D5, CALD1, RIGI, CUX1, CCDC91, AGAP1, SCD, LRMDA, TPT1, RAB3IP,
RASAL2, SERPINE1, MTHFD1L, IQCJ-SCHIP1, PRKDC, SMYD3, TRMT11, RNF213, COL27A1, PHC2, UAP1, DDAH1, GBE1, PARD3, RPL34, S100A2, AEBP2, SCLT1, PPP1R9A, CNTLN, PITPNC1, HERC4, TUBB, NSMCE2, LRPPRC
